Set: CRCGN015_MCF10A.TP53.M_24H:C12
Species: Homo sapiens
Database: Harmonizome dataset Carcinogenome Chemical Perturbation Carcinogenicity Signatures
Description: cimetidine 11.11 um perturbation at 24 h in MCF10A.TP53.M (Carcinogenome)
Set type: small molecule perturbation
Association: gene-small molecule perturbation associations by differential expression of gene following small molecule perturbation
Measurement: gene expression by L1000 assay

Increased expression (45):
LOC122526780 MAP7 KLHL9 CNRIP1 GATA2 CLNS1A AAMDC ACAA1 AGR2 NARS2 RNF167 IGHMBP2 SLC27A2 CAPN1 ALG8 HBA1 TESMIN MGST2 PKN1 TNFSF12-TNFSF13 TPD52L2 DHRS4 ENOSF1 CCNB1IP1 RSF1
MAP3K5 BPHL COA4 EXD2 IKBKE EPHA1 ZNF189 PEX7 ARRB1 QDPR EMSY MTRF1 PKIG MYO1F BIN2 SIPA1 RAB13 PPM1H IGFLR1 PAAF1

Decreased expression (18):
- HMG20B (high mobility group 20B)
- TXNDC9 (thioredoxin domain containing 9)
- ZNF706 (zinc finger protein 706)
- RHBDF1 (rhomboid 5 homolog 1)
- ZC2HC1A (zinc finger C2HC-type containing 1A)
- PDCL3 (phosducin like 3)
- STARD7 (StAR related lipid transfer domain containing 7)
- FABP4 (fatty acid binding protein 4)
- TMEM131 (transmembrane protein 131)
- IGF1R (insulin like growth factor 1 receptor)
- HCFC1R1 (host cell factor C1 regulator 1)
- EOLA1 (endothelium and lymphocyte associated ASCH domain 1)
- MAGEH1 (MAGE family member H1)
- DOK5 (docking protein 5)
- KDM3A (lysine demethylase 3A)
- MAP4K4 (mitogen-activated protein kinase kinase kinase kinase 4)
- CSNK1G3 (casein kinase 1 gamma 3)
- DEFA5 (defensin alpha 5)
